Organism: Homo sapiens
Source: Harmonizome dataset Tahoe Therapeutics Tahoe 100M Perturbation Atlas
Set type: drug perturbation
Association: gene-drug perturbation associations by differential expression of gene following drug perturbation
Measurement: gene expression by RNA-seq

Increased expression (100):
- SERPINA1 (serpin family A member 1)
- PLCB1 (phospholipase C beta 1)
- IGF2 (insulin like growth factor 2)
- SAMD4A (sterile alpha motif domain containing 4A)
- SLC38A2 (solute carrier family 38 member 2)
- ITGA2 (integrin subunit alpha 2)
- DSPP (dentin sialophosphoprotein)
- SVIL (supervillin)
- PLOD2 (procollagen-lysine,2-oxoglutarate 5-dioxygenase 2)
- PDLIM5 (PDZ and LIM domain 5)
- DCBLD2 (discoidin, CUB and LCCL domain containing 2)
- MT2A (metallothionein 2A)
- SLC2A3 (solute carrier family 2 member 3)
- VCL (vinculin)
- APLP2 (amyloid beta precursor like protein 2)
- CHST15 (carbohydrate sulfotransferase 15)
- HIVEP2 (HIVEP zinc finger 2)
- FOXP1 (forkhead box P1)
- LRRTM4 (leucine rich repeat transmembrane neuronal 4)
- RUNX1 (RUNX family transcription factor 1)
- ROCK2 (Rho associated coiled-coil containing protein kinase 2)
- AGAP1 (ArfGAP with GTPase domain, ankyrin repeat and PH domain 1)
- CPEB4 (cytoplasmic polyadenylation element binding protein 4)
- CHIC2 (cysteine rich hydrophobic domain 2)
- FRMD5 (FERM domain containing 5)
- SNTB1 (syntrophin beta 1)
- ZNF638 (zinc finger protein 638)
- IGF2BP2 (insulin like growth factor 2 mRNA binding protein 2)
- ASAP2 (ArfGAP with SH3 domain, ankyrin repeat and PH domain 2)
- BPTF (bromodomain PHD finger transcription factor)
- SOS1 (SOS Ras/Rac guanine nucleotide exchange factor 1)
- ATXN1 (ataxin 1)
- SMURF2 (SMAD specific E3 ubiquitin protein ligase 2)
- IMMP2L (inner mitochondrial membrane peptidase subunit 2)
- ITGB5 (integrin subunit beta 5)
- RAD51B (RAD51 paralog B)
- TIMP1 (TIMP metallopeptidase inhibitor 1)
- FOXO1 (forkhead box O1)
- PCBP2 (poly(rC) binding protein 2)
- DOCK4 (dedicator of cytokinesis 4)
- FKTN (fukutin)
- MACF1 (microtubule actin crosslinking factor 1)
- IGFBP1 (insulin like growth factor binding protein 1)
- ITGA6 (integrin subunit alpha 6)
- CORO1C (coronin 1C)
- ITPR2 (inositol 1,4,5-trisphosphate receptor type 2)
- MARCKS (myristoylated alanine rich protein kinase C substrate)
- KYNU (kynureninase)
- TBC1D8 (TBC1 domain family member 8)
- ITCH (itchy E3 ubiquitin protein ligase)
- GRB10 (growth factor receptor bound protein 10)
- TTC3 (tetratricopeptide repeat domain 3)
- RNF43 (ring finger protein 43)
- MBNL2 (muscleblind like splicing regulator 2)
- ARHGEF28 (Rho guanine nucleotide exchange factor 28)
- FAM135A (family with sequence similarity 135 member A)
- HERC4 (HECT and RLD domain containing E3 ubiquitin protein ligase 4)
- BCL2L1 (BCL2 like 1)
- IBTK (inhibitor of Bruton tyrosine kinase)
- UACA (uveal autoantigen with coiled-coil domains and ankyrin repeats)
- TRAM1 (translocation associated membrane protein 1)
- GBE1 (1,4-alpha-glucan branching enzyme 1)
- DCBLD1 (discoidin, CUB and LCCL domain containing 1)
- SLC35F5 (solute carrier family 35 member F5)
- CSNK1A1 (casein kinase 1 alpha 1)
- TGFBR2 (transforming growth factor beta receptor 2)
- FNDC3A (fibronectin type III domain containing 3A)
- GCLC (glutamate-cysteine ligase catalytic subunit)
- KIAA1217 (KIAA1217)
- TXNRD1 (thioredoxin reductase 1)
- RSU1 (Ras suppressor protein 1)
- ANKRD1 (ankyrin repeat domain 1)
- UBR3 (ubiquitin protein ligase E3 component n-recognin 3)
- PDIA3 (protein disulfide isomerase family A member 3)
- CRIM1 (cysteine rich transmembrane BMP regulator 1)
- DENND4A (DENN domain containing 4A)
- SHOC2 (SHOC2 leucine rich repeat scaffold protein)
- RALGAPA2 (Ral GTPase activating protein catalytic subunit alpha 2)
- TBCK (TBC1 domain containing kinase)
- FAT1 (FAT atypical cadherin 1)
- NFAT5 (nuclear factor of activated T cells 5)
- PLEKHA1 (pleckstrin homology domain containing A1)
- ZSWIM5 (zinc finger SWIM-type containing 5)
- DOCK5 (dedicator of cytokinesis 5)
- TPM1 (tropomyosin 1)
- ABTB2 (ankyrin repeat and BTB domain containing 2)
- PKP4 (plakophilin 4)
- NABP1 (nucleic acid binding protein 1)
- PABPC1 (poly(A) binding protein cytoplasmic 1)
- NRP1 (neuropilin 1)
- LRBA (LPS responsive beige-like anchor protein)
- SH3RF1 (SH3 domain containing ring finger 1)
- UBE2E3 (ubiquitin conjugating enzyme E2 E3)
- CEMIP2 (cell migration inducing hyaluronidase 2)
- CBFA2T2 (CBFA2/RUNX1 partner transcriptional co-repressor 2)
- RTN4 (reticulon 4)
- TBC1D22A (TBC1 domain family member 22A)
- KDM4C (lysine demethylase 4C)
- IARS1 (isoleucyl-tRNA synthetase 1)
- RASA2 (RAS p21 protein activator 2)

Decreased expression (100):
- TPT1 (tumor protein, translationally-controlled 1)
- GPC3 (glypican 3)
- C3 (complement C3)
- APOA2 (apolipoprotein A2)
- ERRFI1 (ERBB receptor feedback inhibitor 1)
- CP (ceruloplasmin)
- FN1 (fibronectin 1)
- RPS24 (ribosomal protein S24)
- AKAP12 (A-kinase anchoring protein 12)
- GPC6 (glypican 6)
- GAPDH (glyceraldehyde-3-phosphate dehydrogenase)
- SDC4 (syndecan 4)
- FNDC3B (fibronectin type III domain containing 3B)
- TM4SF1 (transmembrane 4 L six family member 1)
- RPS8 (ribosomal protein S8)
- NPAS2 (neuronal PAS domain protein 2)
- AHSG (alpha 2-HS glycoprotein)
- TRIM26 (tripartite motif containing 26)
- RPL11 (ribosomal protein L11)
- HSPA5 (heat shock protein family A (Hsp70) member 5)
- RPS27A (ribosomal protein S27a)
- GNAS (GNAS complex locus)
- TMSB10 (thymosin beta 10)
- EHBP1 (EH domain binding protein 1)
- RPL26 (ribosomal protein L26)
- ROBO1 (roundabout guidance receptor 1)
- TFPI (tissue factor pathway inhibitor)
- RPL35A (ribosomal protein L35a)
- MDM2 (MDM2 proto-oncogene)
- HSP90AB1 (heat shock protein 90 alpha family class B member 1)
- RACK1 (receptor for activated C kinase 1)
- A2M (alpha-2-macroglobulin)
- SPTBN1 (spectrin beta, non-erythrocytic 1)
- RPS3 (ribosomal protein S3)
- RPL23 (ribosomal protein L23)
- TNFAIP3 (TNF alpha induced protein 3)
- RPL9 (ribosomal protein L9)
- LYZ (lysozyme)
- PTPRM (protein tyrosine phosphatase receptor type M)
- ACSL4 (acyl-CoA synthetase long chain family member 4)
- PEG3 (paternally expressed 3)
- GMDS (GDP-mannose 4,6-dehydratase)
- SOD2 (superoxide dismutase 2)
- CCL20 (C-C motif chemokine ligand 20)
- PTMA (prothymosin alpha)
- RPS25 (ribosomal protein S25)
- RPS12 (ribosomal protein S12)
- FTL (ferritin light chain)
- DNAJB1 (DnaJ heat shock protein family (Hsp40) member B1)
- ELL2 (elongation factor for RNA polymerase II 2)
- VPS54 (VPS54 subunit of GARP complex)
- ENO1 (enolase 1)
- AMBP (alpha-1-microglobulin/bikunin precursor)
- RPS13 (ribosomal protein S13)
- ITIH2 (inter-alpha-trypsin inhibitor heavy chain 2)
- APOB (apolipoprotein B)
- APOE (apolipoprotein E)
- RPL31 (ribosomal protein L31)
- NPR2 (natriuretic peptide receptor 2)
- LRMDA (leucine rich melanocyte differentiation associated)
- RPL37A (ribosomal protein L37a)
- RPL34 (ribosomal protein L34)
- STK17A (serine/threonine kinase 17a)
- FBF1 (Fas binding factor 1)
- SERPINA3 (serpin family A member 3)
- RPS10 (ribosomal protein S10)
- RPL5 (ribosomal protein L5)
- TF (transferrin)
- RPLP0 (ribosomal protein lateral stalk subunit P0)
- RPL12 (ribosomal protein L12)
- PTPRF (protein tyrosine phosphatase receptor type F)
- RBM39 (RNA binding motif protein 39)
- FMNL2 (formin like 2)
- PTTG1IP (PTTG1 interacting protein)
- EML4 (EMAP like 4)
- ARIH1 (ariadne RBR E3 ubiquitin protein ligase 1)
- PLA2G2A (phospholipase A2 group IIA)
- HSP90AA1 (heat shock protein 90 alpha family class A member 1)
- KDM3A (lysine demethylase 3A)
- RYBP (RING1 and YY1 binding protein)
- DDX5 (DEAD-box helicase 5)
- H1-0 (H1.0 linker histone)
- TMEM123 (transmembrane protein 123)
- RNF213 (ring finger protein 213)
- KLF6 (KLF transcription factor 6)
- TPM4 (tropomyosin 4)
- ARL6IP1 (ARL6 interacting reticulophagy regulator 1)
- H3-3B (H3.3 histone B)
- MYL12A (myosin light chain 12A)
- SOX5 (SRY-box transcription factor 5)
- ZHX2 (zinc fingers and homeoboxes 2)
- IRF2BP2 (interferon regulatory factor 2 binding protein 2)
- SCD (stearoyl-CoA desaturase)
- DNAJA1 (DnaJ heat shock protein family (Hsp40) member A1)
- NFKBIZ (NFKB inhibitor zeta)
- PLIN2 (perilipin 2)
- IER3 (immediate early response 3)
- CALR (calreticulin)
- RPS23 (ribosomal protein S23)
- ISG15 (ISG15 ubiquitin like modifier)

Set: Lenalidomide (hemihydrate)_HepG2/C3A
Lenalidomide (hemihydrate) perturbation in HepG2/C3A cell line (Tahoe Therapeutics)
